Set: CPC006 HCC515 24H-zm 336372-102.71
Species: Homo sapiens
Database: Enrichr library LINCS L1000 Chem Pert
Set type: genes differentially expressed after treatment with a drug or compound
Resource: https://clue.io/

Up-regulated or higher (20):
- ALOX5AP (arachidonate 5-lipoxygenase activating protein)
- AP1M2 (adaptor related protein complex 1 subunit mu 2)
- APOE (apolipoprotein E)
- ARHGAP26 (Rho GTPase activating protein 26)
- ASRGL1 (asparaginase and isoaspartyl peptidase 1)
- C2CD5 (C2 calcium dependent domain containing 5)
- CA4 (carbonic anhydrase 4)
- CRADD (CARD and death domain containing adaptor protein)
- CRISP1 (cysteine rich secretory protein 1)
- EZH1 (enhancer of zeste 1 polycomb repressive complex 2 subunit)
- HDAC6 (histone deacetylase 6)
- HTR5A (5-hydroxytryptamine receptor 5A)
- JUN (Jun proto-oncogene, AP-1 transcription factor subunit)
- KERA (keratocan)
- NR0B2 (nuclear receptor subfamily 0 group B member 2)
- OR1D2 (olfactory receptor family 1 subfamily D member 2)
- PPARG (peroxisome proliferator activated receptor gamma)
- RBM15B (RNA binding motif protein 15B)
- THAP11 (THAP domain containing 11)
- TRIM13 (tripartite motif containing 13)

Down-regulated or lower (32):
ANKRD12, TGFBR2, GM2A, ADGRE3, MAMLD1, KIFBP, ACO2, POLD4, AMD1, FOLH1, STAT5B, ADGRA2, CIAO3, HROB, OXCT1, TIMM17B, GABRG2, GNG5, LSR, BCL6, DAXX, TRAM2, EED, CDC16, EGFL6,
ATP6V1D, CD81, ZC2HC1C, WASF3, CLEC16A, LDAH, GLRX
